Gene set: TPM4
Species: Homo sapiens
Database: Harmonizome dataset CM4AI KOLF21J CRISPRi Gene Perturbation Atlas
Description: tropomyosin 4. This gene encodes a member of the tropomyosin family of actin-binding proteins involved in the contractile system of striated and smooth muscles and the cytoskeleton of non-muscle cells. Tropomyosins are dimers of coiled-coil proteins that polymerize end-to-end along the major groove in most actin filaments. They provide stability to the filaments and regulate access of other actin-binding proteins. In muscle cells, they regulate muscle contraction by controlling the binding of myosin heads to the actin filament. Multiple transcript variants encoding different isoforms have been found for this gene. [provided by RefSeq, Nov 2009] (NCBI Entrez Gene Database, 7171)
Set type: gene perturbation
Association: gene-gene perturbation associations by differential expression of gene A following perturbation of gene B
Measurement: gene expression by RNA-seq

Increased expression (222):
MS4A6E KRT20 AZGP1 MRPL53 WT1 CDKN2B TMEM100 AADACL3 UCP1 TTN MEI1 TNNI1 ZEB2 IL22RA1 GPR75 TMPRSS11F CD6 ZACN ALB NPAP1 USP26 SLC26A9 GNLY HEATR9 RSPO3
SCNN1G ADH1C CPLX1 ASGR2 GRP CHRNB3 THEMIS RTP3 UPP2 KRTAP5-5 CCDC87 PRSS22 AVP VSX1 CRYGN SSTR3 KCNMB1 ADAD2 MYOM3 TRIM77 GFI1 OR1L6 FABP12 CLEC5A CRYGA
SOST PRR20G ROPN1L CD300LF CCER2 OR2T8 FOXN4 PLCZ1 TBC1D3B OR6F1 LMNTD1 ABCC12 RAG1 ERVW-1 PHF24 LITAFD CTXND1 C20orf204 CFAP299 TEX46 H2BW1 CCDC190 CABCOCO1 CCN3 H1-6
PROZ DOK7 NDP IRF4 CLDN9 PCDHB10 NKX2-6 ZNF436 ACKR5 PVRIG ERAS SLC22A10 SLC22A16 EDAR CYP3A4 CXCL16 RNF183 ACE2 STARD6 UTS2 CELA2A ATP2B3 RNF113B TLR2 NHLRC4
IL5 FABP9 RSAD2 C16orf78 ARG1 NPHS2 HTR1E IRGM CGB7 TBXA2R CHI3L2 CYP26B1 HOPX SLC6A13 SPATA4 AKNAD1 CLIC5 MRGPRE SHOX2 CNTF SYNE3 BTNL8 NOX1 LCN2 WFDC8
CALHM1 CATIP CHRNA1 ORM2 C1orf105 GPR149 SERPINB3 ETV3L MAP1A CXorf58 DAG1 CCDC177 CFI LRRC25 PFN4 TAGAP CHRNA6 SAMD9 VSTM1 ZC3H12D GPR142 LSMEM1 AMN GDPD3 B4GALNT1
RPTN ART4 KCNK9 TMEM52B C4BPA ABCD2 ANKRD2 SLC51B ARGFX ZBED6 SLC8A3 CHRM1 POTEI ADRA1B BPIFC MNX1 DCST1 IRX4 CACNG3 ZNF648 OXER1 CLNK MMP12 SPDYE2B SLITRK1
EPO NUTM2D LRRC32 PRSS54 APOF PCDHGB5 TFAP2B IL17REL MBOAT4 C4orf51 PRSS58 C9orf50 CCL27 GATAD2A COX16 BOK FMO1 ADAM12 A2ML1 MRFAP1L1 MRGPRF RLBP1 GPSM2 EGFL8 RTN1
ECHDC1 OPN1SW ERG28 ZNF844 PLEKHB2 C8orf88 WNT3A SLC44A5 PDCD6 INTS8 SNRPC RTL4 KCNE2 RHOQ UBLCP1 ACADVL TGS1 SPATA33 PDGFRB GPHRA SLC35A5 AMIGO2

Decreased expression (97):
- ASB12 (ankyrin repeat and SOCS box containing 12)
- GPR179 (G protein-coupled receptor 179)
- KCNK15 (potassium two pore domain channel subfamily K member 15)
- OR1F1 (olfactory receptor family 1 subfamily F member 1)
- IRF8 (interferon regulatory factor 8)
- PTPN7 (protein tyrosine phosphatase non-receptor type 7)
- NPIPB9 (nuclear pore complex interacting protein family member B9)
- LCTL (lactase like)
- C6orf118 (chromosome 6 open reading frame 118)
- IL1R1 (interleukin 1 receptor type 1)
- TNS4 (tensin 4)
- GRID2 (glutamate ionotropic receptor delta type subunit 2)
- UST (uronyl 2-sulfotransferase)
- C17orf58 (chromosome 17 open reading frame 58)
- BTN3A2 (butyrophilin subfamily 3 member A2)
- TMPRSS11A (transmembrane serine protease 11A)
- KIF2C (kinesin family member 2C)
- ATOH7 (atonal bHLH transcription factor 7)
- CHRNB4 (cholinergic receptor nicotinic beta 4 subunit)
- SPTB (spectrin beta, erythrocytic)
- TAS2R30 (taste 2 receptor member 30)
- GPER1 (G protein-coupled estrogen receptor 1)
- FZD9 (frizzled class receptor 9)
- PCDHA6 (protocadherin alpha 6)
- P2RY13 (purinergic receptor P2Y13)
- TMEM67 (transmembrane protein 67)
- SHISAL1 (shisa like 1)
- FAM91A1 (family with sequence similarity 91 member A1)
- MOG (myelin oligodendrocyte glycoprotein)
- GPHA2 (glycoprotein hormone subunit alpha 2)
- CFAP141 (cilia and flagella associated protein 141)
- AOC2 (amine oxidase copper containing 2)
- CATSPERZ (catsper channel auxiliary subunit zeta)
- PRXL2A (peroxiredoxin like 2A)
- NIM1K (NIM1 serine/threonine protein kinase)
- NPIPB15 (nuclear pore complex interacting protein family member B15)
- BOLL (boule RNA binding protein)
- OTOA (otoancorin)
- RFX8 (regulatory factor X8)
- BMAL2 (basic helix-loop-helix ARNT like 2)
- FOS (Fos proto-oncogene, AP-1 transcription factor subunit)
- STAC3 (SH3 and cysteine rich domain 3)
- CAPN3 (calpain 3)
- SPTLC3 (serine palmitoyltransferase long chain base subunit 3)
- UNC13B (unc-13 homolog B)
- RIT1 (Ras like without CAAX 1)
- ZER1 (zyg-11 related cell cycle regulator)
- ZDHHC8 (zDHHC palmitoyltransferase 8)
- CHTF8 (chromosome transmission fidelity factor 8)
- ST8SIA4 (ST8 alpha-N-acetyl-neuraminide alpha-2,8-sialyltransferase 4)
- KCTD8 (potassium channel tetramerization domain containing 8)
- TMEM154 (transmembrane protein 154)
- GPC4 (glypican 4)
- SRSF7 (serine and arginine rich splicing factor 7)
- SPG21 (SPG21 abhydrolase domain containing, maspardin)
- TPM4 (tropomyosin 4)
- TAOK2 (TAO kinase 2)
- CAMKV (CaM kinase like vesicle associated)
- ARSD (arylsulfatase D)
- SLIT3 (slit guidance ligand 3)
- ZNF230 (zinc finger protein 230)
- PILRA (paired immunoglobin like type 2 receptor alpha)
- SDF2L1 (stromal cell derived factor 2 like 1)
- EIF2A (eukaryotic translation initiation factor 2A)
- TRAK2 (trafficking kinesin protein 2)
- SLC25A22 (solute carrier family 25 member 22)
- PLCH1 (phospholipase C eta 1)
- PLPP2 (phospholipid phosphatase 2)
- DLG2 (discs large MAGUK scaffold protein 2)
- BTG2 (BTG anti-proliferation factor 2)
- NDUFB10 (NADH:ubiquinone oxidoreductase subunit B10)
- POC1A (POC1 centriolar protein A)
- KIF21B (kinesin family member 21B)
- UQCRC1 (ubiquinol-cytochrome c reductase core protein 1)
- POFUT4 (protein O-fucosyltransferase 4)
- APBA3 (amyloid beta precursor protein binding family A member 3)
- KIF11 (kinesin family member 11)
- RALGAPA1 (Ral GTPase activating protein catalytic subunit alpha 1)
- ELAVL2 (ELAV like RNA binding protein 2)
- SLC39A10 (solute carrier family 39 member 10)
- AGBL2 (AGBL carboxypeptidase 2)
- CD164L2 (CD164 molecule like 2)
- MSH4 (mutS homolog 4)
- TRDN (triadin)
- GAPDH (glyceraldehyde-3-phosphate dehydrogenase)
- IFT122 (intraflagellar transport 122)
- STAT2 (signal transducer and activator of transcription 2)
- DACT3 (dishevelled binding antagonist of beta catenin 3)
- ATP6V0B (ATPase H+ transporting V0 subunit b)
- KLHL5 (kelch like family member 5)
- BTBD8 (BTB domain containing 8)
- PEX11B (peroxisomal biogenesis factor 11 beta)
- PLXDC2 (plexin domain containing 2)
- USPL1 (ubiquitin specific peptidase like 1)
- ANO8 (anoctamin 8)
- MAPK8IP1 (mitogen-activated protein kinase 8 interacting protein 1)
- NXPE3 (neurexophilin and PC-esterase domain family member 3)
